GSE193258,GSE193259 5 V 0 OSIMERTINIB HUMAN
Homo sapiens, Enrichr library RummaGEO DrugPerturbations 2025

Study: GSE193258, GSE193259
Set type: genes differentially expressed after treatment with a drug or compound
Resource: https://rummageo.com/

Down-regulated or lower (5):
CLMP, GPC6, IL18R1, MAPK13, RTN4
